Gene set: Clonidine (hydrochloride)_LOX-IMVI
Species: Homo sapiens
Database: Harmonizome dataset Tahoe Therapeutics Tahoe 100M Perturbation Atlas
Description: Clonidine (hydrochloride) perturbation in LOX-IMVI cell line (Tahoe Therapeutics)
Set type: drug perturbation
Association: gene-drug perturbation associations by differential expression of gene following drug perturbation
Measurement: gene expression by RNA-seq

Increased expression (100):
INTS6, NEDD4L, HIVEP2, HNRNPA2B1, SMURF2, PLEC, MYH9, AEBP2, ZSWIM6, VCL, BCAR3, ADAM32, CPNE1, SIPA1L1, DCBLD2, DDX5, FLNA, EPG5, TIAM2, TEAD1, AGO2, SFPQ, ADAM19, HMGA2, PPP1R10,
SLC9A1, SDCCAG8, NCOR2, NABP1, CRIM1, H1-4, SPTAN1, DOCK4, RCC1, STARD13, PUM3, LARP4B, RPL23, ZNF638, GFPT2, EHMT1, CORO1C, NR4A3, HBEGF, RASA3, MAD1L1, KLHL29, ZFYVE28, SPRY4, MCTP1,
GCNA, SECISBP2, MARCHF4, MICAL2, TLE4, TAF1, CD163L1, WNT2B, HDAC9, SORCS2, ACTN1, SKI, RFFL, H1-2, AJAP1, PDLIM5, SHB, TOP1, SP100, PRKCE, NEK10, MOK, EIF5, C3orf52, PSPC1,
DNAJA1, AVIL, KDM4B, BRIP1, PRKAG1, RBM19, STPG4, NLK, DUSP5, CSTF3, NME7, AMOTL2, TUT7, CTIF, MAP3K14, RPS9, SLC38A2, CCDC138, TRAPPC9, SAMD4A, PRKCA, SLC20A2, KDM3B, DDAH1, HSPA8

Decreased expression (100):
GAPDH VIM AKAP12 MMP12 PABPC1 LSAMP RPS6 PRKG1 DTNA SLC8A1 EFNA5 HSP90B1 P4HA1 GPC6 ERRFI1 PLEKHA5 CD109 LDHA ANXA2 SERPINE1 PTMA PHACTR1 TMSB10 TPM4 ERO1A
PLOD2 CALM1 JMJD1C LIMCH1 SBF2 UGCG NDRG1 TXNRD1 ADAMTS6 LIMS1 EXT1 RTN4 BTG1 PKM PGK1 ACTR2 MAP3K20 KPNB1 ZNF292 C2CD2 EGR1 HMGA1 SPAG9 APBB2 CTSB
ADAM9 ELL2 HSP90AA1 NAMPT FN1 CXCL8 CNOT2 CDH13 TANC2 PTK2 HIPK2 KIAA1549L BMPR2 WDR45B LPP EPB41L2 RPLP1 PTBP3 CD44 JUN YBX3 FNDC3B LIMA1 HELZ BIRC6
FTL SIPA1L3 MAP4 WSB1 MACF1 RUNX1 RPS13 REV3L AKT3 P4HB HSP90AB1 CSTB RPS8 ARID2 NEDD4 RAI14 RBPJ RAB6A RBMS3 SLC2A3 ACTG1 EIF1 RAB1A ZMYM2 TM4SF1
